# Tnfaip2 Exoc3 Driven Organ GSE134302 2

Organism: Mus musculus
Source: Enrichr library RNAseq Automatic GEO Signatures Mouse
Set type: genes differentially expressed between conditions of a GEO RNA-seq study

Up-regulated or higher (250):
2310022B05Rik, Abracl, Actb, Adk, Adm, Ahcyl, Ankrd10, Anp32a, Anp32b, Anp32e, Apex1, Arrb1, Atic, Bcl11a, Bend3, Bhlhe40, Bhlhe41, Bnip3, Bzw2, Ca14, Ca2, Camkv, Casp3, Ccnd1, Ccng2,
Cct2, Cct5, Cct8, Cdca7, Cdca7l, Cdh1, Cdh2, Cdk2ap1, Cecr2, Cfl1, Cgnl1, Chd7, Cks1b, Cnksr3, Cnn2, Coxfa4l2, Cripto, Crmp1, Ctps1, Cxcl12, Ddit4, Ddx1, Ddx18, Ddx39a, Dlc1,
Dnmt3a, Dnmt3b, Dpysl2, Dpysl5, Dut, Eef1b2, Eef1g, Efnb2, Egln1, Egln3, Egr1, Eif4b, Elavl1, Eno1, Eno1b, Erh, Erhrt-ps, Ezh2, F2rl1, Fabp5, Fdft1, Fdps, Fgf15, Fgf5, Fkbp4,
Fos, Foxp1, Fxyd6, Fzd7, G2e3, Gja1, Gm10275, Gm10709, Gm13237, Gm13841, Gm4149, Gm8210, Gnl3, Gpd2, Gtf2i, H2az1, H3f3a, Hdgf, Hmga1, Hmga1b, Hmgb1, Hmgb2, Hmgcr, Hmgcs1, Hmgn1,
Hmgn2, Hnrnpa0, Hnrnpa1, Hnrnpab, Hnrnpd, Hnrnpk, Hnrnpl, Hsp90ab1, Idi1, Il17rd, Ina, Ipo5, Isy1, Jade2, Kars1, Kdm4c, Lars2, Ldha, Lef1, Lin28a, Lin28b, Lmnb1, Lss, Lyar, Magel2,
Map1b, Map3k1, Marcksl1, Mcm6, Msantd3, Msh2, Msmo1, Mvd, Myb, Myrf, Naca, Nampt, Nasp, Ndrg2, Nnat, Npm1, Nr6a1, Nsun2, Nt5dc2, Nucleolin, Nudt21, Nup205, Nxn, Odc1, Pcbp1,
Pcbp2, Pcdh1, Pcna, Pdk1, Pdzd4, Pea15a, Pfkl, Pgam1, Pgk1, Pgm2, Phf21a, Pim1, Pim2, Pip4p1, Pkm, Pak1, Plcg2, Pnrc1, Pou3f1, Pou5f1, Ppia, Prdx2, Prps2, Prtg, Ptch1,
Ptma, Rabggtb, Ran, Ranbp1, Rbbp4, Rbpms, Rnps1, RP23-179K7.3, Rpgrip1, Rpl14, Rpl17, Rpl21, Rpl22, Rpl7, Rplp1, Rps24, Rps29, Rps6, Rps6ka6, Rps8, Rpsa, Rragd, Rrm2, Rxrg, Sall1,
Sall2, Sap30, Scd1, Scd2, Selenoh, Sema6a, Sephs1, Serbp1, Set, Sf3a3, Sf3b3, Sfrp2, Sfxn1, Sinhcaf, Slc2a1, Smarcc1, Snrpe, Snrpn, Acat2, Socs3, Sox1, Sox11, Spry2, Spry4, Ssrp1,
Stmn1, Sulf1, Syce2, Tagln, Tcfl5, Tcp1, Tead2, Tmsb10, Tomm20, Tpi1, Tpm4, Trh, Tuba1a, U2af1, Ubr7, Uhrf1, Upp1, Usf1, Vim, Vrtn, Wdr43, Ybx1, Zfand5, Zic2, Zmiz1

Down-regulated or lower (250):
8030474K03Rik, Aard, Aars1, Abcb1b, Ahnak, Ak1, Aldh18a1, Aldh3a2, Amn, Amot, Hap1, Aqp8, Arl14epl, Arrdc4, Asns, Ass1, Atf4, Atf5, Atp1b1, Atp1b2, Atp9a, AU015836, AU018091, B4galt6, Bcat1,
Btg2, CAAA01093181.2, Cars1, Ccng1, Cd59a, Cd9, Cdc42bpg, Cdkn1a, Cdyl2, Ceacam1, Chac1, Clic6, Clu, Cobl, Col4a1, Col4a2, Cpt1a, Cth, Ctsb, Ctsc, Ctsh, Cubn, Cyb561, Cyp26a1, Dab2,
Dazl, Ddit3, Dmrtc1c2, Dnajc6, Dpp4, Dram1, Dsg2, Dsp, Dst, Eda2r, Elf3, Eng, Fabp3, Flnb, Flrt3, Fmr1nb, Folr1, Foxq1, Gaa, Gask1b, Gata4, Gata6, Gdf15, Ggta1, Gjb3,
Glipr2, Gm13722, Gm17131, Gm38356, Gm42927, Gm45038, Gm4779, Gpat2, Gpc4, Gpr107, Gpt2, Gpx3, Gstp2, Hbegf, Herpud1, Hspb1, Htra1, Ildr1, Inpp5d, Islr2, Itga5, Itgb3, Itm2b, Jdp2, Kbtbd11,
Kdelr3, Kirrel1, Krt19, Lama1, Lamb1, Lamc1, Laptm5, Lasp1, Lgmn, Llgl2, Lrp2, Lrpap1, Lrrc8d, Ly75, Mageb16, Man2b2, Manba, Map7, Mars1, Mcam, Mdm4, Mfge8, Mfsd12, Mmp11, Mme,
Mmrn2, Mreg, mt-Cytb, mt-Nd4, mt-Nd4l, mt-Nd5, Mt1, Mt2, Mthfd2, Mttp, Mylpf, Myof, Nars1, Nfatc2ip, Nfe2l1, Niban2, Nid2, Nlrp12, Noct, Notum, Npl, Npr1, Nqo1, Nrp2, Nucb1,
Nup62cl, Nupr1, Nxf7, Nynrin, Or51ab3, Pabir2, Pck2, Pcsk6, Pde8a, Pdgfa, Pdgfra, Pecam1, Pepf, Perp, Phf11d, Phka1, Phlda3, Plxdc1, Pnma5, Pros1, Prr13, Prss35, Psat1, Psph, Ptgfrn,
Pth1r, Lars1, Pycr1, Rab3gap1, Rbm47, Retreg1, Rhbdf2, Rhox5, Rnf17, Robo4, Rpl10l, Rusc2, Sars1, Scml2, Sdc4, Septin1, Serpine2, Serpinh1, Sesn2, Sfi1, Spp1, Shtn1, Slc1a4, Slc1a5, Slc25a20,
Slc38a6, Slc39a4, Slc39a8, Slc3a2, Slc45a4, Slc6a8, Slc7a1, Slc7a5, Slco2a1, Smim14, Snhg11, Sohlh2, Sorl1, Sox21, Sparc, Spint2, Srgn, St14, Stra8, Tbx3, Me1, Tcn2, Tcte2, Tex13b, Tex19.1,
Tfcp2l1, Tfpi, Tgoln1, Tm9sf5, Tmem72, Tmprss2, Trap1a, Trib3, Trim25, Triml1, Triml2, Trp53inp1, Tsc22d1, Tspan9, Tuba3a, Txnip, Ube2l6, Vegfa, Yars1, Zc3hav1, Zfp229, Zfp42, Zfp488, Zfp57, Zmym3

Study: GSE134302
